SARS-BatSRBD_84Hour_23935999_GSE47962
Homo sapiens, Harmonizome dataset GEO Signatures of Differentially Expressed Genes for Viral Infections

Study: GSE47962
Link: http://www.ncbi.nlm.nih.gov/geo/query/acc.cgi?acc=GSE47962
Set type: virus perturbation
Association: gene-virus associations by differential expression of gene following viral infection
Measurement: gene expression by microarray

Increased expression (300):
SNX17, ZRSR2, RHBDD3, ANO9, ABCC10, MLYCD, CARD19, ZNF276, PUS1, GTF2A2, TOP3B, DHX38, ELMOD3, GTF3C6, ALAD, PHF23, HARS1, ARF1, GET4, RAB24, CDK5RAP1, ZBTB17, CYP2D6, ABCA7, CCDC22,
SDC4, TMEM150A, SYNGR2, CLIC1, ZNF552, RHOT2, PIK3IP1, EXOC3, GK5, NFRKB, SNRPG, DPY19L1, CSAD, MTG1, BCS1L, RPL41, UCKL1, DEAF1, FOXK2, C22orf39, TTTY6, TAF9, WRAP73, MOB2, TMEM126A,
DLST, SCLY, CLN3, RHBDF1, LINC00526, PTDSS2, PPIL2, GTF2H4, PKNOX1, ARHGEF5, RUFY1, IP6K2, ERGIC1, SEMA4C, MZT2B, RBM23, LONRF3, STK25, RGL2, SPTBN5, DVL1, ARHGAP30, KAT2A, EMC7, CCT6A2P,
TMUB2, MIIP, CCS, CLK2, ZMYM3, SNRPE, ARMC5, EME2, NFATC2IP, BCR, DDX28, BRD9, MIS12, HES1, TMEM134, TMEM41A, LAT, KYAT1, FAM162A, CSRNP1, AP5Z1, SH2D3A, ALS2CL, TRMT44, TIMM23,
AFG3L1P, CIAPIN1, UQCR10, FBXW5, TRPC4AP, PRKRIP1, FDX1, SLC35H1, TXNDC11, TRMT2A, AKIRIN1, MST1, DNASE1, TTC38, PCSK7, FLAD1, DUOXA1, SKP1, EIF2B5, ZBED1, MKKS, KIAA2013, YARS2, TRIM25, TAFAZZIN,
C1orf216, EYA3, PSMA3-AS1, RAB43, MALSU1, WDR45, CIAO2A, IFIT2, EWSR1, PPP2R3B, FNTB, DEF8, MYO19, NACA2, COQ6, C8orf33, ASH1L-AS1, CHMP6, SCYL1, ELF3, HEXA, IFIT3, ZNF596, P2RX4, ZNF622,
RBM48, USP7, MRPL22, DYNLL2, CDK5RAP3, DAP, RAB40C, PPP1R35, HADHB, TXNL4B, JMJD6, XPNPEP1, MTLN, GCDH, PREB, ZNF513, TCF25, TTC31, NOC2L, SGTA, KIFC2, LZTR1, EXD3, ETNK2, RUNDC1,
TESK1, SIRT7, ZNF14, SNX1, SYCP2, PCSK6, NUBP2, METTL5, HINT1, ABHD12, PARL, SMG9, PTCD3, IST1, TTLL11, SUGP1, TST, SS18L2, LUC7L, WBP2, CDC42SE1, SH3TC1, C8G, FHL3, ABCF2,
ATAD3B, NUDCD2, ZNF619, TNIP2, NLGN2, TSPAN31, CAPN8, GPKOW, NDUFA6, RIGI, AACS, TMC6, GLYCTK, RNF25, SIRT3, MT1E, RNH1, METTL3, PIP4P1, BIN3, ENGASE, SGSM3, LOC728613, RETSAT, ZDHHC6,
COMMD7, CDC16, OSGIN1, CNTNAP3B, PDCD5, SCIN, GALT, LGALS13, SIAH2, RNF216, MSTO1, CD2BP2, TBCC, NADSYN1, PARP3, SAP30BP, AKT1, SPOUT1, DCAF1, ACAA1, NKX2-1, TPCN1, NDUFC1, NRBP1, TTI2,
COPS6, GTF3C2, ANAPC7, RASSF7, FASTKD5, DDX39A, BLCAP, TAF1L, RNF114, ANAPC16, TP53I13, LSM5, HSH2D, CLK3, AKAP8L, ERVH-4, SVOPL, NLRC5, TMEM198, PMPCA, EMC2, NEU1, GPATCH3, LOC390705, MITD1,
WNT9A, COA6, AIMP2, SGSH, NEAT1, EIF4G1, METTL1, ARL14EP, SPAG7, FBXL6, RECQL5, ZDHHC18, GKAP1, C1orf53, TMEM80, SNHG12, TRMU, FBXL15, MED7, YRDC, STK11, ATG16L2, A4GALT, SEC24C, PFDN2

Decreased expression (300):
QSER1, CDS2, STAC3, RPL31, NIN, TGIF1, TTC9, CBX1, IRF6, EVI5, NOM1, GOLM2, PURB, NSD1, UBE2D2, RASAL2, TOR1AIP2, ZNF83, ACVR2B, CLDN1, SLMAP, MTMR6, PBRM1, IGSF3, ARIH1,
SLC13A4, MGAT5, CHRNA5, KCMF1, TMEM109, PRAF2, RNASEK, ZBTB33, CAPRIN1, CDKL5, LYRM7, PHF13, WDR26, ZNF625, NCEH1, SORT1, PTBP3, ZNF503, SINHCAF, NUP153, ENTPD7, SKI, PAFAH1B2, YWHAZ, EXOC4,
ZNF579, FBXL20, DR1, ASXL2, VDR, ZBED4, DDX6, H3-3A, TM9SF2, PRELID2, DNAJC3-DT, CERS6, NAA30, PTPRN, CMTM6, FAM219A, RAD21, ZNRF2, TAB2, LOC644656, EIF3D, PPP1R12A, JAK1, STT3B, CLTC,
RNF2, DUSP4, N4BP2, UTP3, CAST, CENPO, VPS35, GUF1, ALG10, SLC44A1, DNAAF2, SH3RF1, RBMS2, LINC00115, NLK, SART3, PHACTR2, CDKAL1, TM9SF4, GBP6, SDF4, TAX1BP1, RCN1, TRIM59, VANGL1,
AMFR, RFX7, MOB1A, ZNF706, BBS10, UBR5, ITSN1, RAB14, RTN4, FBXO11, ZNF137P, KHDRBS1, DYM, DCUN1D4, KPNB1, PAFAH1B1, MAP3K7, BMP2K, CREBL2, TPST2, LATS1, TMEM209, MED14, NOLC1, ITFG1,
CLPP, NRDC, RCC2, CCNJ, HS2ST1, SAMTOR, WDR44, RAB6A, LTA4H, RFFL, SMAD2, SAMD14, TMEM158, TMPRSS2, GOLGA3, KDM3A, MTAP, PERP, STAU1, CC2D2B, CRLF3, ARB2A, VTI1B, ZNF184, DYRK2,
RBIS, RBM27, FBXL7, ZNF518B, AP1G1, SIX4, HECA, MEF2A, LRRFIP2, BCL2L11, CCT5, RBM8A, REST, DUX4, MTF1, BRWD3, NEBL, PHOX2A, KHNYN, CPSF3, WDFY2, RPS6KA1, BTBD1, SGK3, FBXO28,
ZDHHC9, TFAP2A, TAF3, AMDHD2, MARK1, ATXN1, ROCK1, TMEM106B, KPNA3, ZNF33B, KTN1, SLC27A3, MIMS2, MAP7D3, STON2, AKAP13, NBPF9, EAF1, AP1S3, SPOPL, IPO5, PICALM, MTPN, PTEN, PPP3CA,
CLIP1, SLC39A9, CYP20A1, RCOR1, EMC1, SRPK2, EFTUD2, KLHDC10, FAM117B, CDCP1, KDM5B, MTFR1, RMND5A, CHD7, NCBP1, DPF3, HTRA1, CLEC10A, RASA1, TMEM139, SECISBP2L, ZNF695, ADNP, G3BP1, GPR153,
RNF103, DYNC1LI2, ATF6, MAL2, CLASP2, PKP2, ZNF718, GLMP, GSPT2, QNG1, DNAJC10, C18orf54, ZRANB1, STAM2, ASH2L, RCC1, OPN3, TOB2, SPIRE1, RASA4CP, PKP1, RAB3GAP2, PARD6B, WIPF3, UBL3,
RGP1, DYNC1LI1, PRDM4, FAM199X, BPTF, ADAM17, TACC1, SLC49A4, ZNF230, APC, NBPF10, TBC1D9, MMP25, WDR7, CANX, CBLL1, IPMK, IGF2BP1, PPP3R1, RNF128, ZFAND6, FUT1, KIFBP, DUS4L, OSBPL11,
S1PR1, DUSP16, CORO1A, GNAI3, PIBF1, WNT6, LINC01963, VPS4B, OST4, GSK3B, NUDT4, ARHGAP5-AS1, GID8, ARPC1A, KLHL24, SEL1L, SLC44A3, IARS1, CITED2, ARL5A, G3BP2, THAP6, ITCH, ERCC4, MINDY3
